Organism: Homo sapiens
Source: Enrichr library LINCS L1000 Chem Pert
Set type: genes differentially expressed after treatment with a drug or compound
Resource: https://clue.io/

Up-regulated or higher (9):
- TAPBPL (TAP binding protein like)
- XK (X-linked Kx blood group antigen, Kell and VPS13A binding protein)
- PAGR1 (PAXIP1 associated glutamate rich protein 1)
- PTPRC (protein tyrosine phosphatase receptor type C)
- AOX1 (aldehyde oxidase 1)
- NEU2 (neuraminidase 2)
- PATJ (PATJ crumbs cell polarity complex component)
- CCKBR (cholecystokinin B receptor)
- TCP11L1 (t-complex 11 like 1)

Down-regulated or lower (15):
- ALMS1 (ALMS1 centrosome and basal body associated protein)
- ARL3 (ARF like GTPase 3)
- BIN1 (bridging integrator 1)
- BMP1 (bone morphogenetic protein 1)
- CADM4 (cell adhesion molecule 4)
- CCL18 (C-C motif chemokine ligand 18)
- DDX3X (DEAD-box helicase 3 X-linked)
- DUSP4 (dual specificity phosphatase 4)
- GMIP (GEM interacting protein)
- H3C8 (H3 clustered histone 8)
- HCN2 (hyperpolarization activated cyclic nucleotide gated potassium and sodium channel 2)
- JMJD6 (jumonji domain containing 6, arginine demethylase and lysine hydroxylase)
- RFX5 (regulatory factor X5)
- STAT5B (signal transducer and activator of transcription 5B)
- TIMM17B (translocase of inner mitochondrial membrane 17B)

Gene set: CPC014 PC3 24H-s1095-10.0
